Organism: Homo sapiens
Source: Harmonizome dataset Tahoe Therapeutics Tahoe 100M Perturbation Atlas
Set type: drug perturbation
Association: gene-drug perturbation associations by differential expression of gene following drug perturbation
Measurement: gene expression by RNA-seq

Increased expression (100):
- COL6A3 (collagen type VI alpha 3 chain)
- CDH13 (cadherin 13)
- NKAIN3 (sodium/potassium transporting ATPase interacting 3)
- ZBTB20 (zinc finger and BTB domain containing 20)
- EXT1 (exostosin glycosyltransferase 1)
- HMGA2 (high mobility group AT-hook 2)
- FNDC3B (fibronectin type III domain containing 3B)
- SPOCK1 (SPARC (osteonectin), cwcv and kazal like domains proteoglycan 1)
- DPYD (dihydropyrimidine dehydrogenase)
- GLIS3 (GLIS family zinc finger 3)
- VCL (vinculin)
- LPP (LIM domain containing preferred translocation partner in lipoma)
- FBN1 (fibrillin 1)
- PSD3 (pleckstrin and Sec7 domain containing 3)
- FN1 (fibronectin 1)
- PDLIM5 (PDZ and LIM domain 5)
- NALF1 (NALCN channel auxiliary factor 1)
- CNTN5 (contactin 5)
- NAV1 (neuron navigator 1)
- SEMA5A (semaphorin 5A)
- NAV2 (neuron navigator 2)
- COL5A1 (collagen type V alpha 1 chain)
- DCBLD2 (discoidin, CUB and LCCL domain containing 2)
- TRPS1 (transcriptional repressor GATA binding 1)
- HDAC9 (histone deacetylase 9)
- IMMP2L (inner mitochondrial membrane peptidase subunit 2)
- GOLGB1 (golgin B1)
- MAGI2 (membrane associated guanylate kinase, WW and PDZ domain containing 2)
- MACF1 (microtubule actin crosslinking factor 1)
- CALD1 (caldesmon 1)
- EGFR (epidermal growth factor receptor)
- ATXN1 (ataxin 1)
- ASAP1 (ArfGAP with SH3 domain, ankyrin repeat and PH domain 1)
- HIPK2 (homeodomain interacting protein kinase 2)
- DST (dystonin)
- MAML2 (mastermind like transcriptional coactivator 2)
- ZSWIM6 (zinc finger SWIM-type containing 6)
- PTPRG (protein tyrosine phosphatase receptor type G)
- GBE1 (1,4-alpha-glucan branching enzyme 1)
- MBNL1 (muscleblind like splicing regulator 1)
- SUPT3H (SPT3 homolog, SAGA and STAGA complex component)
- UBE2E2 (ubiquitin conjugating enzyme E2 E2)
- PRELID2 (PRELI domain containing 2)
- ASPH (aspartate beta-hydroxylase)
- PLOD2 (procollagen-lysine,2-oxoglutarate 5-dioxygenase 2)
- ADAMTS6 (ADAM metallopeptidase with thrombospondin type 1 motif 6)
- NHS (NHS actin remodeling regulator)
- ZBTB38 (zinc finger and BTB domain containing 38)
- NEK10 (NIMA related kinase 10)
- ITPR1 (inositol 1,4,5-trisphosphate receptor type 1)
- FNIP1 (folliculin interacting protein 1)
- HIVEP2 (HIVEP zinc finger 2)
- PALM2AKAP2 (PALM2 and AKAP2 fusion)
- SMYD3 (SET and MYND domain containing 3)
- ZFPM2 (zinc finger protein, FOG family member 2)
- VPS13B (vacuolar protein sorting 13 homolog B)
- PDE3A (phosphodiesterase 3A)
- ADAM12 (ADAM metallopeptidase domain 12)
- FBXL7 (F-box and leucine rich repeat protein 7)
- PAPPA (pappalysin 1)
- BRIP1 (BRCA1 interacting DNA helicase 1)
- ZNF644 (zinc finger protein 644)
- CPQ (carboxypeptidase Q)
- EXOC4 (exocyst complex component 4)
- RBMS3 (RNA binding motif single stranded interacting protein 3)
- INTS6 (integrator complex subunit 6)
- CUX1 (cut like homeobox 1)
- AHNAK (AHNAK nucleoprotein)
- BBS9 (Bardet-Biedl syndrome 9)
- LHFPL2 (LHFPL tetraspan subfamily member 2)
- SLC7A2 (solute carrier family 7 member 2)
- FOXP1 (forkhead box P1)
- VCAN (versican)
- RIGI (RNA sensor RIG-I)
- SLC4A7 (solute carrier family 4 member 7)
- OSMR (oncostatin M receptor)
- DOCK5 (dedicator of cytokinesis 5)
- COL7A1 (collagen type VII alpha 1 chain)
- RASAL2 (RAS protein activator like 2)
- TTC28 (tetratricopeptide repeat domain 28)
- SORBS2 (sorbin and SH3 domain containing 2)
- PDIA5 (protein disulfide isomerase family A member 5)
- CDK14 (cyclin dependent kinase 14)
- RAD51B (RAD51 paralog B)
- FMNL2 (formin like 2)
- FER (FER tyrosine kinase)
- DGKI (diacylglycerol kinase iota)
- COL6A2 (collagen type VI alpha 2 chain)
- ANKRD28 (ankyrin repeat domain 28)
- ZCCHC7 (zinc finger CCHC-type containing 7)
- RABGEF1 (RAB guanine nucleotide exchange factor 1)
- PALLD (palladin, cytoskeletal associated protein)
- JARID2 (jumonji and AT-rich interaction domain containing 2)
- STXBP5 (syntaxin binding protein 5)
- RSU1 (Ras suppressor protein 1)
- EIF4G3 (eukaryotic translation initiation factor 4 gamma 3)
- CHD9 (chromodomain helicase DNA binding protein 9)
- ARHGAP22 (Rho GTPase activating protein 22)
- ARHGAP24 (Rho GTPase activating protein 24)
- TTC3 (tetratricopeptide repeat domain 3)

Decreased expression (100):
NDRG1, GAPDH, MT2A, HSPA5, VIM, HSP90B1, SPARC, SERPINE1, PTMA, PABPC1, CD44, STC1, LDHA, FTL, IER3, COL1A1, TIMP3, TM4SF1, HSP90AB1, NAMPT, CALR, ARRDC3, COL1A2, CADM1, EIF1,
B2M, TMSB10, IGFBP3, ATP13A3, ENO1, CANX, ELL2, UBR5, SPAG9, ZNF292, RPS6, YWHAZ, P4HA1, NPM1, RLF, MARCKS, LMAN1, UBC, RPS8, LOXL2, HILPDA, ERO1A, KMT2E, MT1X, SQLE,
ERRFI1, ADM, ICAM1, LGALS1, ITGB1, RPS2, SMAD3, WSB1, PKM, TNIP1, BHLHE40, POSTN, PLAUR, USP3, TOP2A, S100A9, PDIA6, CALM1, RPL7, RBPJ, TNFRSF10B, XPO1, YBX1, PPP2R2A, RPL35A,
CXCL8, SERPINE2, RPL19, GOLGA4, S100A6, DDIT4, RPL11, RPL37A, RPS19, ALCAM, MRTFA, RTN4, UBA6, VEGFA, HLA-B, PDIA3, SLC16A1, FAM162A, SLC25A37, UQCRB, NPEPPS, ECE1, SRGN, OGA, RNF145

Set: Megestrol_HS-578T
Megestrol perturbation in HS-578T cell line (Tahoe Therapeutics)
